CPC003 PC3 24H-deguelin(-)-10.0
Homo sapiens, Enrichr library LINCS L1000 Chem Pert

Set type: genes differentially expressed after treatment with a drug or compound
Resource: https://clue.io/

Up-regulated or higher (50):
- ADH5 (alcohol dehydrogenase 5 (class III), chi polypeptide)
- AHNAK (AHNAK nucleoprotein)
- AKT1 (AKT serine/threonine kinase 1)
- APEH (acylaminoacyl-peptide hydrolase)
- ARHGAP19 (Rho GTPase activating protein 19)
- ARHGAP35 (Rho GTPase activating protein 35)
- ASMTL (acetylserotonin O-methyltransferase like)
- ASXL2 (ASXL transcriptional regulator 2)
- ATF4 (activating transcription factor 4)
- ATP5F1D (ATP synthase F1 subunit delta)
- ATP6V1E1 (ATPase H+ transporting V1 subunit E1)
- B3GALT2 (beta-1,3-galactosyltransferase 2)
- BIRC2 (baculoviral IAP repeat containing 2)
- BLCAP (BLCAP apoptosis inducing factor)
- C1orf116 (chromosome 1 open reading frame 116)
- CAPZA2 (capping actin protein of muscle Z-line subunit alpha 2)
- CCND2 (cyclin D2)
- CDKN2D (cyclin dependent kinase inhibitor 2D)
- CEP104 (centrosomal protein 104)
- CEP76 (centrosomal protein 76)
- CHRNA9 (cholinergic receptor nicotinic alpha 9 subunit)
- CIB2 (calcium and integrin binding family member 2)
- CPD (carboxypeptidase D)
- EMC7 (ER membrane protein complex subunit 7)
- GNAI3 (G protein subunit alpha i3)
- GRN (granulin precursor)
- GTF2H3 (general transcription factor IIH subunit 3)
- H2BC4 (H2B clustered histone 4)
- HEBP1 (heme binding protein 1)
- HLF (HLF transcription factor, PAR bZIP family member)
- HLTF (helicase like transcription factor)
- HOXA11 (homeobox A11)
- INKA2 (inka box actin regulator 2)
- KRT12 (keratin 12)
- NFATC3 (nuclear factor of activated T cells 3)
- NOSIP (nitric oxide synthase interacting protein)
- ODR4 (odr-4 GPCR localization factor homolog)
- P4HA2 (prolyl 4-hydroxylase subunit alpha 2)
- PAX4 (paired box 4)
- PHKB (phosphorylase kinase regulatory subunit beta)
- PIP4K2C (phosphatidylinositol-5-phosphate 4-kinase type 2 gamma)
- PLCE1 (phospholipase C epsilon 1)
- PNP (purine nucleoside phosphorylase)
- PTK2B (protein tyrosine kinase 2 beta)
- RAD50 (RAD50 double strand break repair protein)
- RAP1GAP (RAP1 GTPase activating protein)
- SNCA (synuclein alpha)
- SZRD1 (SUZ RNA binding domain containing 1)
- TAF1A (TATA-box binding protein associated factor, RNA polymerase I subunit A)
- WASHC3 (WASH complex subunit 3)

Down-regulated or lower (5):
LPCAT4, NPRL3, TM4SF1, ITGB5, PAFAH1B3
